# Benproperine (phosphate)_MIA PaCa-2

Organism: Homo sapiens
Source: Harmonizome dataset Tahoe Therapeutics Tahoe 100M Perturbation Atlas
Set type: drug perturbation
Association: gene-drug perturbation associations by differential expression of gene following drug perturbation
Measurement: gene expression by RNA-seq

Benproperine (phosphate) perturbation in MIA PaCa-2 cell line (Tahoe Therapeutics)

Increased expression (100):
DST, IMMP2L, IL1RAPL1, NFAT5, CENPF, PSD3, RASSF8, TOP2A, TSC22D1, STAT1, PCBP2, RAD51B, HNRNPA2B1, TTC28, UBE2E3, SEMA3A, RAB27B, PRELID2, NPM1, LPP, SOD2, GBE1, FNIP1, EXOC4, CADM2,
MKI67, EIF2AK2, PIAS2, SMYD3, ACTR3, DOCK11, PDE10A, SREK1, CTNNA1, CFAP299, TP63, SERPINA3, SLK, ETNK1, ITGB1, ASPH, HNRNPA3, DPYD, TRIP12, PARP14, FNDC3B, MSN, ECPAS, EFNA5, GPAT3,
ATP13A3, SFPQ, TBL1XR1, UACA, PTK2, SDK1, FAR1, CCNL1, DNER, DIAPH3, HNRNPU, ANKRD36, COL5A2, EIF5, ZNF148, HNRNPM, CDK19, PLSCR1, CAPRIN2, SOCS6, DDX60L, HNRNPA1, PANK3, SMC4, FXR1,
SLC20A1, PNPT1, LUC7L2, MAT2A, RTTN, IFIT2, ADAM17, EIF4G1, RIGI, TPM3, EEF1A1, ADAM10, BCLAF1, FUBP1, RNF145, ASPM, COA1, HSP90AB1, ARF6, DNAJC5, TPX2, DPH6, MYH9, TANC2, RAD23B

Decreased expression (100):
- GAPDH (glyceraldehyde-3-phosphate dehydrogenase)
- VIM (vimentin)
- TMSB10 (thymosin beta 10)
- HSPA5 (heat shock protein family A (Hsp70) member 5)
- MT2A (metallothionein 2A)
- HSP90B1 (heat shock protein 90 beta family member 1)
- PTMA (prothymosin alpha)
- FTL (ferritin light chain)
- TM4SF1 (transmembrane 4 L six family member 1)
- SCD (stearoyl-CoA desaturase)
- ACTG1 (actin gamma 1)
- RPL35A (ribosomal protein L35a)
- TXNRD1 (thioredoxin reductase 1)
- LOC112694756 (uncharaterized LOC112694756)
- TPT1 (tumor protein, translationally-controlled 1)
- RPS8 (ribosomal protein S8)
- TMSB4X (thymosin beta 4 X-linked)
- EIF1 (eukaryotic translation initiation factor 1)
- SMURF2 (SMAD specific E3 ubiquitin protein ligase 2)
- MT1X (metallothionein 1X)
- RAB7A (RAB7A, member RAS oncogene family)
- MAP1LC3B (microtubule associated protein 1 light chain 3 beta)
- RPLP1 (ribosomal protein lateral stalk subunit P1)
- RPL12 (ribosomal protein L12)
- P4HB (prolyl 4-hydroxylase subunit beta)
- RPS19 (ribosomal protein S19)
- RACK1 (receptor for activated C kinase 1)
- GPRC5A (G protein-coupled receptor class C group 5 member A)
- EZR (ezrin)
- ERO1A (endoplasmic reticulum oxidoreductase 1 alpha)
- RPS6 (ribosomal protein S6)
- EIF4A1 (eukaryotic translation initiation factor 4A1)
- PTPRF (protein tyrosine phosphatase receptor type F)
- RPL19 (ribosomal protein L19)
- CANX (calnexin)
- GNAS (GNAS complex locus)
- MT1E (metallothionein 1E)
- RPS3 (ribosomal protein S3)
- EGR1 (early growth response 1)
- PABPC1 (poly(A) binding protein cytoplasmic 1)
- KLF6 (KLF transcription factor 6)
- JUN (Jun proto-oncogene, AP-1 transcription factor subunit)
- RPL31 (ribosomal protein L31)
- TNFRSF10D (TNF receptor superfamily member 10d)
- ZFP36L1 (ZFP36 like 1 zinc finger CCCH-type)
- RPS27A (ribosomal protein S27a)
- RPL8 (ribosomal protein L8)
- RPLP2 (ribosomal protein lateral stalk subunit P2)
- SQSTM1 (sequestosome 1)
- CALR (calreticulin)
- POLR2A (RNA polymerase II subunit A)
- RPL36 (ribosomal protein L36)
- RPL5 (ribosomal protein L5)
- S100A10 (S100 calcium binding protein A10)
- FTH1 (ferritin heavy chain 1)
- TFRC (transferrin receptor)
- SRGN (serglycin)
- EEF2 (eukaryotic translation elongation factor 2)
- RPL7A (ribosomal protein L7a)
- RPL26 (ribosomal protein L26)
- CAVIN1 (caveolae associated protein 1)
- S100A9 (S100 calcium binding protein A9)
- MYOF (myoferlin)
- HMGA1 (high mobility group AT-hook 1)
- KDM3A (lysine demethylase 3A)
- S100A6 (S100 calcium binding protein A6)
- IARS1 (isoleucyl-tRNA synthetase 1)
- MINDY2 (MINDY lysine 48 deubiquitinase 2)
- JMJD1C (jumonji domain containing 1C)
- LOXL2 (lysyl oxidase like 2)
- CLIP2 (CAP-Gly domain containing linker protein 2)
- RPL37 (ribosomal protein L37)
- ANXA2 (annexin A2)
- UBC (ubiquitin C)
- KPNB1 (karyopherin subunit beta 1)
- RPS29 (ribosomal protein S29)
- WDR45B (WD repeat domain 45B)
- LDHA (lactate dehydrogenase A)
- RPS24 (ribosomal protein S24)
- RPL37A (ribosomal protein L37a)
- SERPINE1 (serpin family E member 1)
- GCLM (glutamate-cysteine ligase modifier subunit)
- RPS13 (ribosomal protein S13)
- RPL18 (ribosomal protein L18)
- GNPDA1 (glucosamine-6-phosphate deaminase 1)
- RPL38 (ribosomal protein L38)
- ATP2B4 (ATPase plasma membrane Ca2+ transporting 4)
- APP (amyloid beta precursor protein)
- RPL36A (ribosomal protein L36a)
- RPL28 (ribosomal protein L28)
- RUNX1 (RUNX family transcription factor 1)
- NPR2 (natriuretic peptide receptor 2)
- SEPTIN7 (septin 7)
- RPS25 (ribosomal protein S25)
- PKM (pyruvate kinase M1/2)
- RPS14 (ribosomal protein S14)
- HSPA9 (heat shock protein family A (Hsp70) member 9)
- POTEF (POTE ankyrin domain family member F)
- HLA-B (major histocompatibility complex, class I, B)
- RPS16 (ribosomal protein S16)
